Organism: Homo sapiens
Source: Harmonizome dataset Carcinogenome Chemical Perturbation Carcinogenicity Signatures
Set type: small molecule perturbation
Association: gene-small molecule perturbation associations by differential expression of gene following small molecule perturbation
Measurement: gene expression by L1000 assay

Increased expression (87):
CCL2, UBQLN2, SQOR, LCN2, INPP4B, CARMIL1, MCOLN1, CHMP6, STK10, HYOU1, GSTZ1, PLS1, CEBPD, PRKCH, CYCS, GPER1, KIF5C, VAV3, ABHD6, SPC25, PFKL, NFATC4, DYRK3, JADE2, KLHL9,
RNPEPL1, UFC1, VPS28, APRT, DIPK1A, TGFBR2, CHN1, ILF2, PNPLA6, ATP11B, BBLN, COQ8A, ZNF557, APBB1, ROBO4, FBXL6, CNOT1, CASP10, RPL8, NUP133, RNF43, FLOT2, SSR2, POLE2, KDM5C,
APP, GIPC2, USP21, WASF3, TSPAN14, MMP10, CDC42EP1, WDTC1, NDC80, CTAG2, GRINA, EDN1, SLC25A6, STC1, FKRP, CD5, NSMF, CIB2, PGLS, ACVRL1, GPR176, RAMP2, IL23A, USB1, CD7,
EMCN, CBL, AP5M1, CENPQ, ACAA2, DDB1, RLIM, ELAVL4, ZBTB5, TLN1, LIME1, ZFP36

Decreased expression (68):
CDC20, DNAJA3, CCNB2, RPS4Y1, COG7, KDM3A, C2CD5, LDHD, CCNB1, CASP7, MAP7, GNAS, SLC35F2, TLE1, PAM16, PCNA, NPIPA6, HMOX2, DERA, WASHC4, PROS1, BFAR, METTL22, VDAC1, HEATR1,
NUP62, POLR3E, LRPAP1, GSTT2B, PHKG2, MARF1, DDX3Y, MRPL17, PDSS2, CASP8AP2, ZNF500, SNX3, LPCAT3, DUSP14, UNKL, PARN, MDN1, RAD54L, HIRIP3, PPIH, FNBP4, IRF7, ATAD2B, MORC2, E4F1,
UTP6, SNUPN, CDCA8, MPHOSPH8, MSL2, GALNT15, AKIP1, ZNF263, PCTP, TASOR2, PDXDC1, VEZT, NR1H3, ITGB1BP1, ERGIC2, TALDO1, PIGK, NPY

Gene set: CRCGN011_HEPG2_24H:H12
doxylamine 1.25 um perturbation at 24 h in HEPG2 (Carcinogenome)
